Organism: Homo sapiens
Source: Harmonizome dataset CMAP Signatures of Differentially Expressed Genes for Small Molecules
Set type: small molecule perturbation
Association: gene-small molecule associations by differential expression of gene following small molecule perturbation
Measurement: gene expression by microarray

Increased expression (100):
- FOXJ2 (forkhead box J2)
- PIGL (phosphatidylinositol glycan anchor biosynthesis class L)
- SEMA3F (semaphorin 3F)
- MINDY1 (MINDY lysine 48 deubiquitinase 1)
- COL18A1 (collagen type XVIII alpha 1 chain)
- ATAD5 (ATPase family AAA domain containing 5)
- CACTIN (cactin, spliceosome C complex subunit)
- HMOX2 (heme oxygenase 2)
- KDSR (3-ketodihydrosphingosine reductase)
- DIPK1A (divergent protein kinase domain 1A)
- SCD (stearoyl-CoA desaturase)
- MAP4 (microtubule associated protein 4)
- ATG2A (autophagy related 2A)
- SNHG20 (small nucleolar RNA host gene 20)
- EIF2S2 (eukaryotic translation initiation factor 2 subunit beta)
- CABIN1 (calcineurin binding protein 1)
- DEAF1 (DEAF1 transcription factor)
- DDX17 (DEAD-box helicase 17)
- PER3 (period circadian regulator 3)
- H2BC5 (H2B clustered histone 5)
- MAP2K5 (mitogen-activated protein kinase kinase 5)
- NUAK1 (NUAK family kinase 1)
- ANK3 (ankyrin 3)
- RIPK1 (receptor interacting serine/threonine kinase 1)
- TMEM80 (transmembrane protein 80)
- UBE2L3 (ubiquitin conjugating enzyme E2 L3)
- DCAF8 (DDB1 and CUL4 associated factor 8)
- PINK1 (PTEN induced kinase 1)
- SLC25A23 (solute carrier family 25 member 23)
- CASP8AP2 (caspase 8 associated protein 2)
- POMT2 (protein O-mannosyltransferase 2)
- ACVR1B (activin A receptor type 1B)
- PPP2R1B (protein phosphatase 2 scaffold subunit Abeta)
- ARHGEF9 (Cdc42 guanine nucleotide exchange factor 9)
- KLF4 (KLF transcription factor 4)
- ANKFY1 (ankyrin repeat and FYVE domain containing 1)
- IFIT5 (interferon induced protein with tetratricopeptide repeats 5)
- MLLT10 (MLLT10 histone lysine methyltransferase DOT1L cofactor)
- ACOX1 (acyl-CoA oxidase 1)
- QTRT1 (queuine tRNA-ribosyltransferase catalytic subunit 1)
- ELK1 (ETS transcription factor ELK1)
- DCAF15 (DDB1 and CUL4 associated factor 15)
- GIT2 (GIT ArfGAP 2)
- SLC25A37 (solute carrier family 25 member 37)
- TXNIP (thioredoxin interacting protein)
- TIAM1 (TIAM Rac1 associated GEF 1)
- ARHGAP1 (Rho GTPase activating protein 1)
- ITGA2 (integrin subunit alpha 2)
- CHMP7 (charged multivesicular body protein 7)
- TINF2 (TERF1 interacting nuclear factor 2)
- OAZ3 (ornithine decarboxylase antizyme 3)
- ATP2B4 (ATPase plasma membrane Ca2+ transporting 4)
- BRD4 (bromodomain containing 4)
- ATP9A (ATPase phospholipid transporting 9A)
- ATXN1 (ataxin 1)
- ENDOD1 (endonuclease domain containing 1)
- DCAF11 (DDB1 and CUL4 associated factor 11)
- KIF5C (kinesin family member 5C)
- ENC1 (ectodermal-neural cortex 1)
- DDX31 (DEAD-box helicase 31)
- SNAPC3 (small nuclear RNA activating complex polypeptide 3)
- RING1 (ring finger protein 1)
- RNF25 (ring finger protein 25)
- GTF2H3 (general transcription factor IIH subunit 3)
- SYBU (syntabulin)
- NDUFB7 (NADH:ubiquinone oxidoreductase subunit B7)
- ANKRD12 (ankyrin repeat domain 12)
- ANO10 (anoctamin 10)
- SYNRG (synergin gamma)
- DOCK1 (dedicator of cytokinesis 1)
- ZNF273 (zinc finger protein 273)
- PIGT (phosphatidylinositol glycan anchor biosynthesis class T)
- FLOT2 (flotillin 2)
- PCBP2 (poly(rC) binding protein 2)
- MED14 (mediator complex subunit 14)
- PRPH (peripherin)
- RFNG (RFNG O-fucosylpeptide 3-beta-N-acetylglucosaminyltransferase)
- UBE2D2 (ubiquitin conjugating enzyme E2 D2)
- DCTD (dCMP deaminase)
- GTF2I (general transcription factor IIi)
- TET3 (tet methylcytosine dioxygenase 3)
- LRRC1 (leucine rich repeat containing 1)
- AGA (aspartylglucosaminidase)
- WDR55 (WD repeat domain 55)
- URGCP (upregulator of cell proliferation)
- ZNF562 (zinc finger protein 562)
- ACO1 (aconitase 1)
- NNT (nicotinamide nucleotide transhydrogenase)
- FBXO34 (F-box protein 34)
- CDC42EP2 (CDC42 effector protein 2)
- ABLIM1 (actin binding LIM protein 1)
- NEDD4L (NEDD4 like E3 ubiquitin protein ligase)
- PEX12 (peroxisomal biogenesis factor 12)
- PEX7 (peroxisomal biogenesis factor 7)
- RNASET2 (ribonuclease T2)
- VPS13C (vacuolar protein sorting 13 homolog C)
- ANAPC5 (anaphase promoting complex subunit 5)
- KIDINS220 (kinase D interacting substrate 220)
- PARG (poly(ADP-ribose) glycohydrolase)
- TPRA1 (transmembrane protein adipocyte associated 1)

Decreased expression (96):
- IL12RB1 (interleukin 12 receptor subunit beta 1)
- SP4 (Sp4 transcription factor)
- ERC2-IT1 (ERC2 intronic transcript 1)
- JAM2 (junctional adhesion molecule 2)
- GEM (GTP binding protein overexpressed in skeletal muscle)
- GTF2F2 (general transcription factor IIF subunit 2)
- RAB40C (RAB40C, member RAS oncogene family)
- KCNS1 (potassium voltage-gated channel modifier subfamily S member 1)
- RHBG (Rh family B glycoprotein)
- H1-3 (H1.3 linker histone, cluster member)
- LRRC61 (leucine rich repeat containing 61)
- TAF13 (TATA-box binding protein associated factor 13)
- ACKR5 (atypical chemokine receptor 5)
- CTRL (chymotrypsin like)
- MAGI1 (membrane associated guanylate kinase, WW and PDZ domain containing 1)
- PLEKHA6 (pleckstrin homology domain containing A6)
- MAP9 (microtubule associated protein 9)
- ITGA3 (integrin subunit alpha 3)
- IRF2BP1 (interferon regulatory factor 2 binding protein 1)
- XAF1 (XIAP associated factor 1)
- PTDSS2 (phosphatidylserine synthase 2)
- FMOD (fibromodulin)
- ELOA2 (elongin A2)
- AGMAT (agmatinase (putative))
- NDRG1 (N-myc downstream regulated 1)
- B3GALT4 (beta-1,3-galactosyltransferase 4)
- LMNB1 (lamin B1)
- ITPRID2 (ITPR interacting domain containing 2)
- KCNMB4 (potassium calcium-activated channel subfamily M regulatory beta subunit 4)
- AEBP1 (AE binding protein 1)
- TUBA3D (tubulin alpha 3d)
- CDC42EP1 (CDC42 effector protein 1)
- AP1S1 (adaptor related protein complex 1 subunit sigma 1)
- SIRT2 (sirtuin 2)
- UBQLN4 (ubiquilin 4)
- PLD2 (phospholipase D2)
- TRMT2A (tRNA methyltransferase 2A)
- RORC (RAR related orphan receptor C)
- ZBTB48 (zinc finger and BTB domain containing 48)
- INO80D (INO80 complex subunit D)
- THRAP3 (thyroid hormone receptor associated protein 3)
- SLC26A10P (solute carrier family 26 member 10, pseudogene)
- MATK (megakaryocyte-associated tyrosine kinase)
- TAS2R4 (taste 2 receptor member 4)
- NXPH3 (neurexophilin 3)
- IKZF5 (IKAROS family zinc finger 5)
- VASP (vasodilator stimulated phosphoprotein)
- RAB3IL1 (RAB3A interacting protein like 1)
- FAAP24 (FA core complex associated protein 24)
- MEP1B (meprin A subunit beta)
- CHST7 (carbohydrate sulfotransferase 7)
- FOXRED2 (FAD dependent oxidoreductase domain containing 2)
- RAB33A (RAB33A, member RAS oncogene family)
- NDUFAF7 (NADH:ubiquinone oxidoreductase complex assembly factor 7)
- SMARCD3 (SWI/SNF related BAF chromatin remodeling complex subunit D3)
- NDST2 (N-deacetylase and N-sulfotransferase 2)
- FANCE (FA complementation group E)
- IL4R (interleukin 4 receptor)
- ALS2CL (ALS2 C-terminal like)
- KCNN1 (potassium calcium-activated channel subfamily N member 1)
- RNPEPL1 (arginyl aminopeptidase like 1)
- PC (pyruvate carboxylase)
- OSGEP (O-sialoglycoprotein endopeptidase)
- NLRX1 (NLR family member X1)
- MCC (MCC regulator of Wnt signaling pathway)
- DDX4 (DEAD-box helicase 4)
- MMP13 (matrix metallopeptidase 13)
- A1CF (APOBEC1 complementation factor)
- MSI1 (musashi RNA binding protein 1)
- ZNF571 (zinc finger protein 571)
- WNT16 (Wnt family member 16)
- MUC2 (mucin 2, oligomeric mucus/gel-forming)
- S100A7 (S100 calcium binding protein A7)
- CRLF1 (cytokine receptor like factor 1)
- FAM53B (family with sequence similarity 53 member B)
- RBL1 (RB transcriptional corepressor like 1)
- DUSP8 (dual specificity phosphatase 8)
- DAGLA (diacylglycerol lipase alpha)
- HSPB6 (heat shock protein family B (small) member 6)
- CYP17A1 (cytochrome P450 family 17 subfamily A member 1)
- PBLD (phenazine biosynthesis like protein domain containing)
- ZKSCAN3 (zinc finger with KRAB and SCAN domains 3)
- CHRNA9 (cholinergic receptor nicotinic alpha 9 subunit)
- GNA15 (G protein subunit alpha 15)
- OPHN1 (oligophrenin 1)
- DFFB (DNA fragmentation factor subunit beta)
- FAM131A (family with sequence similarity 131 member A)
- LINC00339 (long independently transcribed non-coding RNA 339)
- TPCN1 (two pore segment channel 1)
- PAX1 (paired box 1)
- STRA6 (signaling receptor and transporter of retinol STRA6)
- B3GNT3 (UDP-GlcNAc:betaGal beta-1,3-N-acetylglucosaminyltransferase 3)
- CPPED1 (calcineurin like phosphoesterase domain containing 1)
- GNG4 (G protein subunit gamma 4)
- TSC22D4 (TSC22 domain family member 4)
- PIGN (phosphatidylinositol glycan anchor biosynthesis class N)

Set: CP-863187-7553
